Set: LJP005 HS578T 3H-NVP-BEZ235-10
Species: Homo sapiens
Database: Enrichr library LINCS L1000 Chem Pert
Set type: genes differentially expressed after treatment with a drug or compound
Resource: https://clue.io/

Up-regulated or higher (63):
AMFR, APOD, ARHGAP5, AUTS2, BLNK, CALR, CFD, CFI, CHL1, CLMN, COL9A3, CSGALNACT1, CXCL14, DUSP4, EAPP, EGR1, EGR3, EIF1AY, EIF5A, ENPP1, FGF13, FGFR1, GATM, GDF15, GTF2H2B,
HK2, HOXC6, ID4, IL6ST, ITGA6, KCNN4, KLHL21, LPAR6, LYZ, MAFF, MATN2, MDFIC, MET, MGLL, NAV2, NOTCH2NLA, NRN1, NTRK2, OSBPL10, PDCD4, PECR, PKP2, PLAGL1, RNASE4, SERPINE2,
SLC16A4, SOX9, SPTSSA, STX1A, SYBU, TANK, TFAP2B, TSPAN8, WASHC4, WSB1, WWTR1, ZBTB20, ZNF586

Down-regulated or lower (25):
- ALOX5AP (arachidonate 5-lipoxygenase activating protein)
- C1orf116 (chromosome 1 open reading frame 116)
- CCL5 (C-C motif chemokine ligand 5)
- CD24 (CD24 molecule)
- CRABP2 (cellular retinoic acid binding protein 2)
- CYP4B1 (cytochrome P450 family 4 subfamily B member 1)
- DDIT4 (DNA damage inducible transcript 4)
- DIPK1A (divergent protein kinase domain 1A)
- DNAJC9 (DnaJ heat shock protein family (Hsp40) member C9)
- FTH1 (ferritin heavy chain 1)
- HACD1 (3-hydroxyacyl-CoA dehydratase 1)
- HPGD (15-hydroxyprostaglandin dehydrogenase)
- LAPTM4B (lysosomal protein transmembrane 4 beta)
- MEIS1 (Meis homeobox 1)
- MMP10 (matrix metallopeptidase 10)
- MRPS16 (mitochondrial ribosomal protein S16)
- NT5DC2 (5'-nucleotidase domain containing 2)
- PALLD (palladin, cytoskeletal associated protein)
- PCDH7 (protocadherin 7)
- PFN2 (profilin 2)
- PLPP1 (phospholipid phosphatase 1)
- PYCARD (PYD and CARD domain containing)
- RGCC (regulator of cell cycle)
- RPA3 (replication protein A3)
- XIST (X inactive specific transcript)
